Organism: Mus musculus
Source: Enrichr library RNAseq Automatic GEO Signatures Mouse
Set type: genes differentially expressed between conditions of a GEO RNA-seq study

Up-regulated or higher (250):
Trgc4, Gcat, Cwc22, Nhsl3, Lrrc8d, Slc7a6, Aqp5, Pum3, Upk3b, Sf3b2, Ints5, Eya2, Tubgcp4, Erlin1, Mtap, Hmx2, Sema4b, Frrs1, Slc23a2, E2f8, Lpar2, Ugt1a7c, Nolc1, Pola2, Shtn1,
Knstrn, Cluh, Cadm1, Cd59b, Ces1g, Exoc3l4, Igf2bp1, Cox15, Ankle1, Sart1, Klhdc7a, Shank2, Spire2, Hirip3, Mybl2, Nucleolin, Nkx2-3, Esrp2, Samd1, Hoxa10, Nrp2, Dock9, Ccl6, Rcl1, Cwc22rt5,
Fmnl1, Eepd1, Dis3, Cdca5, Kat5, Cenpv, Eps8l2, 1810009A15Rik, Gjb3, Anxa4, Gatm, Got1, Asf1b, Ccnj, Fer1l6, Chka, Fam241a, Slc29a2, Dusp4, Nrg2, Adh7, Gsta4, Pcgf6, Hif1an, Eif1ad,
Tspan15, Rad51, Col7a1, Vegfb, Dagla, Dhx38, Sema3e, GM28285, Epb41l4a, Upk1b, Blnk, Nopchap1, Lbhd1, Cwc22rt2, Tnfrsf21, Mbp, Ccnb1ip1, Wnt7b, Sim2, Hmx3, Ppl, Scrn1, Eps8, Msln, Kcnn4,
1110002E22Rik, Cwf19l1, Lhx2, Wdr5, Palm3, Zfas1, Tgfa, Oxr1, Akr1c12, Ubxn1, St3gal4, Podxl, Arhgap45, Gm13237, Slc25a13, Itga6, Dmkn, Avpi1, Gsta1, Mcm10, Xtbd1, Incenp, Smpd3, Cmah, Smpdl3b,
Cwc22rt7, Tnxb, Pcgf5, Rnf128, Pdcd11, Ccdc34, Mcm3, Anxa8, Usp29, 9330159F19Rik, Crb2, Itgb2, Rad9a, Naf1, Ildr2, Chaf1b, Polr1b, Six1, Cwc22rt4, Rhpn2, Akr1c13, Crip2, Wnt4, Arhgef16, Ksr2,
Fen1, Ahnak, Slc16a1, Kcnv2, Noc3l, Hells, Nup133, AIM1, Padi2, Twnk, Lmo7, Arhgdib, Plxnb3, Nt5c2, Vps51, Shmt1, Stn1, Ndst3, Gjb4, Slc35g1, Ano1, Pkn3, Atg9b, Foxo6, Eml3,
Hmgb2, Stip1, Hecw1, Lpcat4, Nol4l, Myrf, Coro2a, Ca5b, Hdgfl3, Loxl4, Cobll1, Mms19, Cwc22rt1, Sh3tc1, Nup210, Fgfbp1, Hook2, Galnt10, Spaca7, Naip2, Slc12a2, Cgn, Slc22a23, Ak3, Trmt112,
Pax2, Usp6nl, Rtel1, Mcm5, Prpf19, Taf6l, Ppargc1b, Gramd1b, Prkcz, Cystm1, Gxylt2, Cdh16, Irs2, Stard7, Frmd4b, Mtcl3, Xab2, Prkg2, Cmtm4, Ptma, Als2cl, Acot1, Nbeal2, Itgb7, Pcna,
Cwc22rt6, Ros1, Nxf1, Cdt1, Arhgap22, Rab11fip1, Pprc1, Mark2, E2f4, Naa40, Slco2a1, Syt14, Mlkl, Adam8, Krt80, Mta2, Cpsf7, Tcof1, Fth1, Fam111a, Ebp, Gsta2, Map3k9, Pold2, Foxg1

Down-regulated or lower (250):
2510009E07Rik, Acta2, Actn1, Adam12, Adamts2, Adamts6, Adgra2, Adgrg1, Adm, Akap12, Antxr1, Anxa6, App, Ar, Arhgef25, Armcx1, Arsj, B3gnt5, Bex1, Brsk1, Btbd3, Btg2, C1qtnf6, Cald1, Calu,
Cand2, Casd1, Casp12, Cc2d2a, Ccdc141, Ccn2, Cd164, Cd200, Cd276, Cdh11, Cdh18, Cdk18, Cdyl2, Celf4, Cercam, Cers4, Cfap20dc, Cfl2, Chst12, Clec2d, Clip3, Cnn1, Col16a1, Col1a1, Col4a1,
Col4a2, Cpq, Creb3l1, Creb3l2, Creb5, Creld1, Csf2ra, Csrp1, Csrp2, Ctnnd2, Ctsh, Cxcl12, Cyp1b1, Cyp2j6, Cyp4v3, Cyria, D030025P21Rik, Dapk1, Ddah1, Ddah2, Dhrs9, Dkk3, Dlg3, Dnaja4, Dpysl3,
Dusp1, Dysf, Ehd3, Elapor2, Elovl4, Emb, Eno2, Eva1a, Fam114a1, Fam13c, Fam217b, Farp1, Fblim1, Fbxo16, Fermt2, Fgf7, Fhl1, Fkbp14, Fn1, Fstl1, Fzd1, G6pc3, Gata2, Ghr, Glipr2,
Gng11, Gp1bb, Gprc5b, Gspt2, Gstt3, Gvin2, Gypc, H6pd, Hoxc4, Hoxc5, Hsd17b11, Hspb1, Ifi47, Ifngr1, Igfbp7, Igsf3, Ikbip, Il13ra1, Insyn1, Irgm1, Itga5, Itgb5, Itih2, Jam3, Kcnj16,
Kdelr3, Khdrbs3, Klhdc8a, Lamb1, Lbh, Lgr6, Lima1, Limch1, Lmo1, Loxl1, Loxl2, Loxl3, Lpp, Lrch2, Ly6e, Maged2, Man1c1, Map3k7cl, Mcam, Mecom, Mmp14, Mmp2, Mogat2, Pfn2, Mr1,
Msrb3, Myl9, Nab2, Ndn, Nes, Nexn, Nfatc4, Niban1, Npas4, Ogn, Osbpl6, Palld, Paqr8, Pbxip1, Pcdh7, Pcdhgb5, Pde10a, Pdgfd, Pdgfrl, Pdlim5, Pdlim7, Pgbd1, Picalm, Pknox2, Plagl1,
Plcd1, Pls3, Plxdc2, Popdc1, Pou6f1, Ppp1r12b, Prdm16, Ptger4, Ptgr1, Ptprd, Ptprm, Tns1, Qng1, Qsox1, Rab2b, Rarb, Rcn3, Rgs3, Rhoj, Rida, Rnf130, Rprm, Rtl6, Scube3, Sdc2,
Sdc3, Selenop, Sema3f, Septin5, Sh3bgrl, Sh3kbp1, Slc16a10, Slc24a3, Slc7a4, Slit2, Smpdl3a, Snx7, Sorcs2, Sox8, Sparc, Spats2l, Speg, Spon2, Sprr1a, Stc2, Sting1, Sulf1, Synpo, Tagln, Tanc2,
Tbc1d1, Tbx15, Tent5a, Tgm2, Thnsl2, Tll1, Tmed3, Tmod2, Tmsb4x, Tnc, Tnip1, Tpm1, Tpm2, Trim2, Tspan2, Usp13, Wdfy1, Zbtb8b, Zdhhc20, Zfp105, Zfp13, Zfp532, Zfp583, Zfp991, Zfp992

Set: Oviductal Investigate Onset Fallopian-Derived GSE70016 1
Study: GSE70016
